Gene list: IGF1R
Species: Homo sapiens
Database: Harmonizome dataset CM4AI KOLF21J CRISPRi Gene Perturbation Atlas
Description: insulin-like growth factor 1 receptor. This receptor binds insulin-like growth factor with a high affinity. It has tyrosine kinase activity. The insulin-like growth factor I receptor plays a critical role in transformation events. Cleavage of the precursor generates alpha and beta subunits. It is highly overexpressed in most malignant tissues where it functions as an anti-apoptotic agent by enhancing cell survival. Alternatively spliced transcript variants encoding distinct isoforms have been found for this gene. [provided by RefSeq, May 2014] (NCBI Entrez Gene Database, 3480)
Set type: gene perturbation
Association: gene-gene perturbation associations by differential expression of gene A following perturbation of gene B
Measurement: gene expression by RNA-seq

Increased expression (214):
KDM3B, CLEC19A, GJB5, PAX7, SLC22A13, FETUB, TYRP1, FAM156B, SSTR5, ASPA, HGD, ZNF469, ZFP57, SLC5A1, FBXL2, KNG1, SPAM1, PLIN4, NUP50, PPBP, TMEM176B, CAMP, NUGGC, SPINT3, SOWAHB,
ATOH7, CYP26A1, HMX3, SPACA3, GPAT2, IL18R1, BOLA2, ERAP2, SKOR1, CRX, SHISA7, KCNRG, LYZL6, BIRC3, PTGFR, CXCL2, ADAMTSL5, PTGER4, RPL3L, C1orf146, RNASE6, SPATA31H1, FMOD, PLCZ1, IQCF1,
CYP4F3, TSPAN8, TBX10, GATA5, RNF183, COX8C, OR2T8, TCERG1L, PTH1R, GREP1, H4C14, MYMK, IHO1, CFAP107, SPDYE9, DYNLT4, PLAAT4, SHFL, PGA5, C7orf57, LIPK, CPED1, TBX20, SLC22A11, SLC22A16,
SYCP1, SYCP2, GPR6, PIGR, PCDHA8, OASL, PTPRH, SLC12A3, MYOG, KLRF1, KLRF2, TBX3, TLR4, CATSPERD, CLIP4, TRIM67, FOXL1, KISS1, KAZALD1, SIGLEC11, PRSS38, GCOM1, OTOP1, AQP3, IDI2,
CTNNA3, ANKRD6, RNF111, KRTAP19-6, KCNK4, PAGE4, TMEM242, PSG8, TRIM7, PALMD, PRM1, OR1M1, ISL2, VWA3B, CYP26B1, TTC16, EVPLL, URAD, PCDHGA2, DRD1, FAM135B, CHST5, BSPH1, C16orf78, BAIAP2L2,
SLC47A2, TPSB2, AGAP1, OR2AK2, SPTBN5, LRCOL1, PCDHGB1, PLA2G2C, SLFN12L, ECM1, TEX35, SUN5, CCDC170, C22orf31, POTEF, STMND1, PCSK2, MEPE, FOXP3, ETV3L, PRSS58, KCNK13, PRSS57, PCDHGB5, CABP7,
KRTAP10-2, CYBB, KLHL10, FOXG1, MBOAT4, NPR3, POU4F1, FXYD2, ANKRD30B, GHRH, GPR179, TEX38, ELP6, CHL1, KCNJ10, IGFL4, CD5, TMED8, AP1S1, SV2C, CCL25, NR1I3, B3GNT8, RASSF10, CSPG4,
HTR1E, KLF12, GOLGA6L10, HUWE1, RUBCNL, ZNF354B, HGSNAT, ZNF577, RALGAPA2, TIMM50, KLRD1, LRRC36, KHDC4, C12orf56, BCLAF1, RNFT1, THOC6, ERC2, SNAPC1, VSIG10L, ESYT2, ADAT2, CAT, EFNA4, DUSP14,
HTATSF1, MED11, GRK2, CDH12, ST8SIA1, CDK14, MTMR2, RAB40B, CDK5RAP1, TRPC3, MGAT5B, RBBP6, ULK3, ZNRD2

Decreased expression (73):
- ZFR2 (zinc finger RNA binding protein 2)
- COG4 (component of oligomeric golgi complex 4)
- MC1R (melanocortin 1 receptor)
- GAL3ST2 (galactose-3-O-sulfotransferase 2)
- BMX (BMX non-receptor tyrosine kinase)
- KCNAB1 (potassium voltage-gated channel subfamily A regulatory beta subunit 1)
- DNAI2 (dynein axonemal intermediate chain 2)
- UPK3A (uroplakin 3A)
- SOX6 (SRY-box transcription factor 6)
- FRMPD1 (FERM and PDZ domain containing 1)
- SEZ6 (seizure related 6 homolog)
- MCM9 (minichromosome maintenance 9 homologous recombination repair factor)
- PTGER1 (prostaglandin E receptor 1)
- CAPS (calcyphosine)
- ATP8B4 (ATPase phospholipid transporting 8B4 (putative))
- PKHD1L1 (PKHD1 like 1)
- MYOT (myotilin)
- IQCN (IQ motif containing N)
- MYLK4 (myosin light chain kinase family member 4)
- DENND2D (DENN domain containing 2D)
- UBXN10 (UBX domain protein 10)
- SCNN1D (sodium channel epithelial 1 subunit delta)
- ALOX12 (arachidonate 12-lipoxygenase, 12S type)
- PATL2 (PAT1 homolog 2)
- LAMTOR3 (late endosomal/lysosomal adaptor, MAPK and MTOR activator 3)
- POU2F2 (POU class 2 homeobox 2)
- CLEC4D (C-type lectin domain family 4 member D)
- GDF6 (growth differentiation factor 6)
- LRRC26 (leucine rich repeat containing 26)
- LOC122526780 (uncharacterized LOC122526780)
- SMARCD3 (SWI/SNF related BAF chromatin remodeling complex subunit D3)
- TRDN (triadin)
- CCDC127 (coiled-coil domain containing 127)
- IGF1R (insulin like growth factor 1 receptor)
- ZNF501 (zinc finger protein 501)
- CHLSN (cholesin)
- TAPBP (TAP binding protein)
- KLF9 (KLF transcription factor 9)
- SPTLC3 (serine palmitoyltransferase long chain base subunit 3)
- PTCH2 (patched 2)
- TFDP1 (transcription factor Dp-1)
- UBLCP1 (ubiquitin like domain containing CTD phosphatase 1)
- COQ10A (coenzyme Q10A)
- TVP23C (trans-golgi network vesicle protein 23 homolog C)
- NR2C2 (nuclear receptor subfamily 2 group C member 2)
- DHRS11 (dehydrogenase/reductase 11)
- LRRN3 (leucine rich repeat neuronal 3)
- DGCR2 (DiGeorge syndrome critical region gene 2)
- SCLY (selenocysteine lyase)
- LETMD1 (LETM1 domain containing 1)
- SOHLH2 (spermatogenesis and oogenesis specific basic helix-loop-helix 2)
- SLC13A5 (solute carrier family 13 member 5)
- ECI2 (enoyl-CoA delta isomerase 2)
- GRIN3A (glutamate ionotropic receptor NMDA type subunit 3A)
- HTR1A (5-hydroxytryptamine receptor 1A)
- ZFAND5 (zinc finger AN1-type containing 5)
- ITPRIPL1 (ITPRIP like 1)
- IFI27 (interferon alpha inducible protein 27)
- ENY2 (ENY2 transcription and export complex 2 subunit)
- SPSB1 (splA/ryanodine receptor domain and SOCS box containing 1)
- HEXA (hexosaminidase subunit alpha)
- ABHD14A (abhydrolase domain containing 14A)
- TBP (TATA-box binding protein)
- PRAM1 (PML-RARA regulated adaptor molecule 1)
- OR14A16 (olfactory receptor family 14 subfamily A member 16)
- GTF2F1 (general transcription factor IIF subunit 1)
- E2F6 (E2F transcription factor 6)
- EIF3M (eukaryotic translation initiation factor 3 subunit M)
- SESN2 (sestrin 2)
- SLC26A5 (solute carrier family 26 member 5)
- ASXL2 (ASXL transcriptional regulator 2)
- SENP5 (SUMO specific peptidase 5)
- LAMC2 (laminin subunit gamma 2)
